GSE130401 1 V 3 TRAMETINIB HUMAN
Homo sapiens, Enrichr library RummaGEO DrugPerturbations 2025

Study: GSE130401
Set type: genes differentially expressed after treatment with a drug or compound
Resource: https://rummageo.com/

Up-regulated or higher (160):
ADAMTS12, ADAMTSL1, ADCYAP1R1, ADM, AFF2, AGBL2, AHNAK2, AHRR, AKR1C1, ANGPTL4, ANK1, AP1G2, APBA1, APOA1, APOE, ARHGAP4, ARHGAP9, ARMCX2, ASCL1, ATOH8, ATP6V1G2, B3GNT9, BDKRB2, BEND5, BIRC7,
BMF, C11orf96, C14orf132, C1orf50, C1RL, CALY, CAMK2A, CCDC154, CCDC73, CCDC9B, CDH15, CEBPD, CEND1, CFAP52, CFAP68, CFAP95, CHST8, CLPB, COL4A5, COLEC11, CUL7, DAPK1, DBH, DEPP1, DISP3,
DLC1, DNAI4, DNASE1L1, DRGX, DTD1, DUSP28, EML5, EPAS1, EPHX2, ERBB2, EVC, EXOSC6, EYA1, FAM161B, FAM3D, FAXDC2, GATA2, GGT5, GSE1, GSTT2B, GTF2IRD2B, HERC1, HGSNAT, ID1, ID2,
IGFBP5, ING4, IRF6, IRF9, KCNC1, KCNJ11, KCTD7, KRABD2, MAGI2, MAMDC2, MFAP4, MFSD11, MINDY4, MMP7, MYOG, NBPF1, NBR1, NCAM1, NDRG1, NRP1, NRP2, NTRK3, NUTM2E, OTOG, P2RX6,
PCBD2, PCDHB10, PCDHB14, PEX11G, PGAM2, PGAP3, PIK3IP1, PIPOX, PLSCR5, PTGDS, PTPRQ, RAB2B, RASL11B, RBM5, RGS4, RIMBP3, RNF112, ROM1, RPL37, SATB1, SCN3B, SCUBE1, SEMA6D, SFT2D3, SHD,
SLC22A6, SLC6A2, SLITRK1, SMAD7, SNAI1, SNAI2, SPEG, SPSB4, SSC4D, SSTR5, ST8SIA2, STAT2, SYN2, SYT17, TAS2R4, TBX3, TCEAL1, TESC, TLE3, TLN2, TLX2, TMDD1, TMEM169, TMEM35A, TOX4,
TP53INP2, TRPV1, TSC22D1, TUBG2, TXNIP, VMAC, ZCWPW1, ZMIZ1, ZNF436, ZNF554

Down-regulated or lower (241):
ABI3 ACSL1 ADAM12 ADAMTS1 ADCY1 ADGRF4 ADGRG6 ADRA1A AFM AIRIM AK4 AMIGO2 ANKRD27 ANO4 ANXA1 ARHGAP9 ARHGDIB ARID3A ARSJ ATF3 ATP10D ATP1B3 AURKA B3GAT1 BACH2
BEGAIN BMP6 BNIP3 C1orf174 C2CD2 CAMK1D CAPN6 CBLN2 CCNE1 CD36 CDC42EP1 CDCA7L CDH11 CDPF1 CHODL CKS2 COA1 COA6 COL19A1 COLGALT2 COQ3 CORIN CORO1C COX17 CPED1
CPOX CRABP2 CYSLTR2 DGKG DHX32 DIMT1 DKK2 DLX5 DRAM1 DUSP14 DUSP6 DYRK3 E2F5 ECI2 ECM1 EDN3 EGFL7 EPHA2 ERC2 ERMN ETV4 ETV5 EVA1A FAM124B FAM162A
FAM89A FIRRM FOSL1 FRMD3 GARS1 GBP2 GCH1 GDF15 GFOD1 GHITM GPR3 GRM8 GTF2E2 GUCY1B1 HEY1 HOOK2 HTR4 HTR7 IARS1 IDH3A IER3 IGFBP2 INSYN2B IPPK IRS2
JAKMIP1 KAZN KCNAB3 KCNK1 KCNS3 KIF21B KIFC3 KLHL13 LAMA4 LAMB3 LAPTM4B LATS2 LDHA LDLR LGR5 LRP8 LSM11 LYPD6B LYPLAL1 MAFF MAOB MAP3K1 MAP3K15 MARCHF3 METAP1
MFHAS1 MMAB MORN2 MPP2 MTHFD2 MXI1 MYCBP2 MYCN MYLK MYO10 NECTIN4 NFXL1 NOP16 NPAS3 NPTX2 NPY NRN1 NUP160 NUP205 OSBPL10 OSBPL3 OXCT2 PACRGL PALMD PAPSS2
PAQR5 PCDHAC2 PDE4B PFKP PHLDA2 PHLPP1 PIP4K2A PKHD1 PLK2 PNO1 POPDC2 PPA1 PPEF1 PPFIBP1 PPP3R1 PRKCA PROSER2 PRPS1L1 PRSS12 PRSS23 PSMD7 PSTPIP2 PTGES3 PTPRE PTPRJ
PYDC1 RAB29 RAPGEF5 RET RFLNB RFX2 RIT2 RRP1B RTN4IP1 RTTN RUNX2 SAMD4A SCD SCG2 SEC24D SERPINE2 SERTM2 SFXN1 SFXN3 SH2B3 SHC3 SHISA3 SINHCAF SLC12A8 SLC20A1
SLC35F3 SLC39A14 SLC6A6 SLCO4A1 SMCO4 SNX25 SPRED2 SPRY2 SPRY4 SQLE SRXN1 SSH2 SSTR1 ST3GAL6 STAC2 STC2 SUPT20HL1 SVIL SYT2 SYT4 TCIM TDO2 TGFBI THSD4 TJP2
TLE4 TMEM229A TMEM273 TMEM87B TNFRSF12A TRAF3 TTC39A TXNRD1 UBE2G1 UNC5C VDAC1 VEGFC WT1 XIRP2 ZNF584 ZNF608
